Organism: Homo sapiens
Source: Harmonizome dataset Tahoe Therapeutics Tahoe 100M Perturbation Atlas
Set type: drug perturbation
Association: gene-drug perturbation associations by differential expression of gene following drug perturbation
Measurement: gene expression by RNA-seq

Increased expression (100):
AKAP12, PLOD2, ERRFI1, GBE1, ASPH, SAMD4A, GMDS, PLCB1, ATXN1, SPTBN1, ENO1, RERE, FNDC3B, MAGI2, EHBP1, FMNL2, HIVEP2, DSPP, HSP90AB1, GPC6, PDLIM5, AGAP1, DDIT4, INTS6, LRMDA,
SOD2, TF, MAML2, FRMD5, ARFGEF3, DST, P4HA1, EXT1, TRIO, SERPINA3, RAD51B, CHST15, RALGAPA2, ROBO1, PEG3, LDHA, HSP90B1, MACF1, ZBTB20, SDC4, NEDD4L, MSI2, BNIP3L, PITPNC1, FAM107B,
PRELID2, DTNA, KDM4C, H1-0, KIAA1217, ATP10A, PLIN2, TNS1, AFDN, CRIM1, PTPRN2, FLNB, MARCKS, DSCAM, NDRG1, ITGB1, MYH9, SLC41A2, LPP, SUPT3H, NPAS2, SLC38A2, ZHX2, RNF213, SESTD1,
CLIC4, PTTG1IP, HSPA5, HPCAL1, TBC1D22A, CANX, ZNF638, KDM4B, HOOK2, NAP1L1, KDM3A, RPS12, PLXDC2, IGF1R, SLC2A3, DENND1A, DOCK4, PSD3, MTSS1, HERC4, PGK1, IRF2BP2, SPSB1, USP34, RUNX1

Decreased expression (100):
- IGF2 (insulin like growth factor 2)
- SERPINA1 (serpin family A member 1)
- APOB (apolipoprotein B)
- C3 (complement C3)
- NKD1 (NKD inhibitor of Wnt signaling pathway 1)
- GPAM (glycerol-3-phosphate acyltransferase, mitochondrial)
- GAPDH (glyceraldehyde-3-phosphate dehydrogenase)
- SERPINE1 (serpin family E member 1)
- ITGAV (integrin subunit alpha V)
- EGR1 (early growth response 1)
- BCL2L1 (BCL2 like 1)
- LMCD1 (LIM and cysteine rich domains 1)
- A2M (alpha-2-macroglobulin)
- SLC6A14 (solute carrier family 6 member 14)
- TIMP1 (TIMP metallopeptidase inhibitor 1)
- FTH1 (ferritin heavy chain 1)
- ANKRD1 (ankyrin repeat domain 1)
- MRTFA (myocardin related transcription factor A)
- CFB (complement factor B)
- ZNF644 (zinc finger protein 644)
- PTPN12 (protein tyrosine phosphatase non-receptor type 12)
- NRIP1 (nuclear receptor interacting protein 1)
- VCL (vinculin)
- RPL34 (ribosomal protein L34)
- ARHGAP9 (Rho GTPase activating protein 9)
- UBE2D2 (ubiquitin conjugating enzyme E2 D2)
- FN1 (fibronectin 1)
- ARHGEF18 (Rho/Rac guanine nucleotide exchange factor 18)
- ACSS3 (acyl-CoA synthetase short chain family member 3)
- PLAC8 (placenta associated 8)
- TGFBI (transforming growth factor beta induced)
- TXNRD1 (thioredoxin reductase 1)
- TM4SF1 (transmembrane 4 L six family member 1)
- RPL35A (ribosomal protein L35a)
- APOA2 (apolipoprotein A2)
- TNFSF14 (TNF superfamily member 14)
- VPS54 (VPS54 subunit of GARP complex)
- ELL2 (elongation factor for RNA polymerase II 2)
- UBASH3B (ubiquitin associated and SH3 domain containing B)
- MBNL3 (muscleblind like splicing regulator 3)
- RTN4 (reticulon 4)
- SMURF2 (SMAD specific E3 ubiquitin protein ligase 2)
- KIF5B (kinesin family member 5B)
- YME1L1 (YME1 like 1 ATPase)
- LYZ (lysozyme)
- GCC2 (GRIP and coiled-coil domain containing 2)
- BMPR2 (bone morphogenetic protein receptor type 2)
- ABTB3 (ankyrin repeat and BTB domain containing 3)
- PRAG1 (PEAK1 related, kinase-activating pseudokinase 1)
- HIF1A (hypoxia inducible factor 1 subunit alpha)
- ADNP (activity dependent neuroprotector homeobox)
- SLC23A1 (solute carrier family 23 member 1)
- KLHL5 (kelch like family member 5)
- FCHSD2 (FCH and double SH3 domains 2)
- SLC7A1 (solute carrier family 7 member 1)
- SAMD8 (sterile alpha motif domain containing 8)
- SNTB1 (syntrophin beta 1)
- TPM1 (tropomyosin 1)
- TGFBR2 (transforming growth factor beta receptor 2)
- RPS23 (ribosomal protein S23)
- TRIM26 (tripartite motif containing 26)
- FTL (ferritin light chain)
- SOS1 (SOS Ras/Rac guanine nucleotide exchange factor 1)
- JMJD1C (jumonji domain containing 1C)
- BCLAF1 (BCL2 associated transcription factor 1)
- ABCA1 (ATP binding cassette subfamily A member 1)
- ACOX3 (acyl-CoA oxidase 3, pristanoyl)
- IER3 (immediate early response 3)
- GOLGA4 (golgin A4)
- PAWR (pro-apoptotic WT1 regulator)
- CDH2 (cadherin 2)
- TM9SF3 (transmembrane 9 superfamily member 3)
- PHF14 (PHD finger protein 14)
- MAP3K2 (mitogen-activated protein kinase kinase kinase 2)
- TMEM41B (transmembrane protein 41B)
- MAP1LC3B (microtubule associated protein 1 light chain 3 beta)
- ESF1 (ESF1 nucleolar pre-rRNA processing protein)
- BPTF (bromodomain PHD finger transcription factor)
- NCOA7 (nuclear receptor coactivator 7)
- RRBP1 (ribosome binding protein 1)
- MBTD1 (mbt domain containing 1)
- TNFRSF21 (TNF receptor superfamily member 21)
- SYNJ2 (synaptojanin 2)
- PSME4 (proteasome activator subunit 4)
- DDX56 (DEAD-box helicase 56)
- CCND1 (cyclin D1)
- ZFAND6 (zinc finger AN1-type containing 6)
- DLC1 (DLC1 Rho GTPase activating protein)
- H6PD (hexose-6-phosphate dehydrogenase/glucose 1-dehydrogenase)
- ZNF486 (zinc finger protein 486)
- SHTN1 (shootin 1)
- NCOA1 (nuclear receptor coactivator 1)
- ICAM1 (intercellular adhesion molecule 1)
- EIF5B (eukaryotic translation initiation factor 5B)
- LUZP1 (leucine zipper protein 1)
- EEF2 (eukaryotic translation elongation factor 2)
- PDIA3 (protein disulfide isomerase family A member 3)
- SRPK1 (SRSF protein kinase 1)
- RTKN (rhotekin)
- EML4 (EMAP like 4)

Gene list: Clopidogrel_HepG2/C3A
Clopidogrel perturbation in HepG2/C3A cell line (Tahoe Therapeutics)
